Organism: Homo sapiens
Source: Enrichr library SysMyo Muscle Gene Sets
Set type: genes differentially expressed in disease samples or models against controls
Resource: http://sys-myo.rhcloud.com/

Down-regulated or lower (140):
- ADRM1 (ADRM1 26S proteasome ubiquitin receptor)
- AGPAT1 (1-acylglycerol-3-phosphate O-acyltransferase 1)
- ALDH1L1 (aldehyde dehydrogenase 1 family member L1)
- ANKRD2 (ankyrin repeat domain 2)
- ARHGAP12 (Rho GTPase activating protein 12)
- ARPP21 (cAMP regulated phosphoprotein 21)
- ATG3 (autophagy related 3)
- ATG9A (autophagy related 9A)
- AUP1 (AUP1 lipid droplet regulating VLDL assembly factor)
- AVEN (apoptosis and caspase activation inhibitor)
- BCAP29 (B cell receptor associated protein 29)
- BYSL (bystin like)
- CAST (calpastatin)
- CBR1 (carbonyl reductase 1)
- CCDC8 (coiled-coil domain containing 8 subunit of 3M complex)
- CCT4 (chaperonin containing TCP1 subunit 4)
- CCT6A (chaperonin containing TCP1 subunit 6A)
- CDC37L1 (cell division cycle 37 like 1, HSP90 cochaperone)
- CDKN1A (cyclin dependent kinase inhibitor 1A)
- CDKN3 (cyclin dependent kinase inhibitor 3)
- CEBPA (CCAAT enhancer binding protein alpha)
- CHAC2 (ChaC glutathione specific gamma-glutamylcyclotransferase 2)
- CHCHD4 (coiled-coil-helix-coiled-coil-helix domain containing 4)
- CHRNA1 (cholinergic receptor nicotinic alpha 1 subunit)
- CHRND (cholinergic receptor nicotinic delta subunit)
- CMC2 (C-X9-C motif containing 2)
- CMTM7 (CKLF like MARVEL transmembrane domain containing 7)
- COPS3 (COP9 signalosome subunit 3)
- CORO2B (coronin 2B)
- CYP26B1 (cytochrome P450 family 26 subfamily B member 1)
- CYRIA (CYFIP related Rac1 interactor A)
- CYSTM1 (cysteine rich transmembrane module containing 1)
- DENND10P1 (DENND10 pseudogene 1)
- DENND1A (DENN domain containing 1A)
- DHCR24 (24-dehydrocholesterol reductase)
- DHRS7 (dehydrogenase/reductase 7)
- DHX16 (DEAH-box helicase 16)
- EIF2S2 (eukaryotic translation initiation factor 2 subunit beta)
- EIF3B (eukaryotic translation initiation factor 3 subunit B)
- EIF3J (eukaryotic translation initiation factor 3 subunit J)
- EMC6 (ER membrane protein complex subunit 6)
- EMC7 (ER membrane protein complex subunit 7)
- ENDOD1 (endonuclease domain containing 1)
- ERFE (erythroferrone)
- ERO1A (endoplasmic reticulum oxidoreductase 1 alpha)
- EXOSC5 (exosome component 5)
- FNDC11 (fibronectin type III domain containing 11)
- FTSJ1 (FtsJ RNA 2'-O-methyltransferase 1)
- FYTTD1 (forty-two-three domain containing 1)
- GAS6-AS1 (GAS6 antisense RNA 1)
- GON7 (GON7 subunit of KEOPS complex)
- GORASP1 (golgi reassembly stacking protein 1)
- GYG1 (glycogenin 1)
- GYS1 (glycogen synthase 1)
- HSPB7 (heat shock protein family B (small) member 7)
- HSPH1 (heat shock protein family H (Hsp110) member 1)
- IDI1 (isopentenyl-diphosphate delta isomerase 1)
- IL12RB2 (interleukin 12 receptor subunit beta 2)
- IL18 (interleukin 18)
- INPP4B (inositol polyphosphate-4-phosphatase type II B)
- JPT1 (Jupiter microtubule associated homolog 1)
- KANSL2 (KAT8 regulatory NSL complex subunit 2)
- KCNH3 (potassium voltage-gated channel subfamily H member 3)
- KIAA1671 (KIAA1671)
- KLC2 (kinesin light chain 2)
- KLHL40 (kelch like family member 40)
- KPNA1 (karyopherin subunit alpha 1)
- LBP (lipopolysaccharide binding protein)
- LITAF (lipopolysaccharide induced TNF factor)
- LYSMD2 (LysM domain containing 2)
- MAST2 (microtubule associated serine/threonine kinase 2)
- MBD6 (methyl-CpG binding domain protein 6)
- MCTS1 (MCTS1 re-initiation and release factor)
- MICALL1 (MICAL like 1)
- MIF4GD (MIF4G domain containing)
- MRAS (muscle RAS oncogene homolog)
- MRPS15 (mitochondrial ribosomal protein S15)
- MYG1 (MYG1 exonuclease)
- NAIF1 (nuclear apoptosis inducing factor 1)
- NCLN (nicalin)
- NELFE (negative elongation factor complex member E)
- NEU3 (neuraminidase 3)
- NKIRAS2 (NFKB inhibitor interacting Ras like 2)
- NOP16 (NOP16 nucleolar protein)
- NRAV (negative regulator of antiviral response)
- NTAQ1 (N-terminal glutamine amidase 1)
- NUDT18 (nudix hydrolase 18)
- NUP88 (nucleoporin 88)
- OPTN (optineurin)
- OSBPL6 (oxysterol binding protein like 6)
- OVOL1 (ovo like transcriptional repressor 1)
- PANX1 (pannexin 1)
- PDE4D (phosphodiesterase 4D)
- PDLIM3 (PDZ and LIM domain 3)
- PHTF1 (putative homeodomain transcription factor 1)
- PNO1 (partner of NOB1 homolog)
- POLR1A (RNA polymerase I subunit A)
- POLR3E (RNA polymerase III subunit E)
- POPDC2 (popeye domain cAMP effector 2)
- PPME1 (protein phosphatase methylesterase 1)
- PPP1R14C (protein phosphatase 1 regulatory inhibitor subunit 14C)
- PRKCA (protein kinase C alpha)
- PSMA7 (proteasome 20S subunit alpha 7)
- PSMB7 (proteasome 20S subunit beta 7)
- PTDSS1 (phosphatidylserine synthase 1)
- R3HDM1 (R3H domain containing 1)
- RARS1 (arginyl-tRNA synthetase 1)
- RELB (RELB proto-oncogene, NF-kB subunit)
- RILP (Rab interacting lysosomal protein)
- RMC1 (regulator of MON1-CCZ1)
- RNF34 (ring finger protein 34)
- RP11-16P6.1
- RP11-253E3.3
- RP11-490O6.2
- RP5-1136G13.2
- RPP38 (ribonuclease P/MRP subunit p38)
- SAR1B (secretion associated Ras related GTPase 1B)
- SCN3B (sodium voltage-gated channel beta subunit 3)
- SDCBP2-AS1 (SDCBP2 antisense RNA 1)
- SIK2 (salt inducible kinase 2)
- SIRAL1 (SIR2 antiphage like 1)
- SLC22A3 (solute carrier family 22 member 3)
- SLC38A1 (solute carrier family 38 member 1)
- SMPD1 (sphingomyelin phosphodiesterase 1)
- SQOR (sulfide quinone oxidoreductase)
- SRSF8 (serine and arginine rich splicing factor 8)
- STK40 (serine/threonine kinase 40)
- TBC1D13 (TBC1 domain family member 13)
- TEX264 (testis expressed 264, ER-phagy receptor)
- TMEM11 (transmembrane protein 11)
- TMEM38B (transmembrane protein 38B)
- TSG101 (tumor susceptibility 101)
- TTLL1 (TTL family tubulin polyglutamylase complex subunit L1)
- UNC13C (unc-13 homolog C)
- UQCC2 (ubiquinol-cytochrome c reductase complex assembly factor 2)
- UTP4 (UTP4 small subunit processome component)
- VARS1 (valyl-tRNA synthetase 1)
- YAF2 (YY1 associated factor 2)
- ZNF300P1 (zinc finger protein 300 pseudogene 1)
- ZSCAN16 (zinc finger and SCAN domain containing 16)

Set: MGS666 Human vast lat COPD v normal GSE27536
Study: GSE27536
